# COPA

Organism: Homo sapiens
Source: Harmonizome dataset LINCS L1000 CMAP CRISPR Knockout Consensus Signatures
Set type: gene perturbation
Association: gene-gene associations by differential expression of gene A following perturbation of gene B
Measurement: gene expression by L1000 assay

coatomer protein complex, subunit alpha. In eukaryotic cells, protein transport between the endoplasmic reticulum and Golgi compartments is mediated in part by non-clathrin-coated vesicular coat proteins (COPs). Seven coat proteins have been identified, and they represent subunits of a complex known as coatomer. The subunits are designated alpha-COP, beta-COP, beta-prime-COP, gamma-COP, delta-COP, epsilon-COP, and zeta-COP. The alpha-COP, encoded by COPA, shares high sequence similarity with RET1P, the alpha subunit of the coatomer complex in yeast. Also, the N-terminal 25 amino acids of alpha-COP encode the bioactive peptide, xenin, which stimulates exocrine pancreatic secretion and may act as a gastrointestinal hormone. Alternative splicing results in multiple splice forms encoding distinct isoforms. [provided by RefSeq, Jul 2008] (NCBI Entrez Gene Database, 1314)

Increased expression (250):
HERPUD1, WIPI1, DNAJB9, S100P, KDELR3, BHLHE41, CXCL8, LCN2, UFM1, ARF4, XBP1, FKBP11, ASS1, GFPT1, DDIT3, BNIP3L, OLFM4, ASNS, RABAC1, EIF2AK3, SEC24D, DDIT4, LTF, ARFGAP3, SEC24A,
KDELR2, POU2AF1, COPA, SLC7A11, MAGED1, MAP1LC3B, SLC2A10, NUCB2, SQSTM1, MXI1, TTC3, TFF1, CXCL5, COPB2, ISG20, ARMCX3, HSPA13, CDKN1A, TCN1, TNFRSF10B, IFT20, COPB1, CREB3L1, ARL1, SERP1,
ACBD3, BET1, GARS1, GOLGB1, MAGEH1, FAM114A1, GOLT1B, P4HB, TM9SF2, ATP6V1D, SEC61G, WDR45, CTH, CALU, CCL20, SPINK1, SEC62, JMJD6, TMEM39A, JCHAIN, PYCR1, NANS, CDK2AP2, PDXDC1, VEGFA,
TMEM45A, BNIP3, GOLGA3, OSBPL2, PGM3, SEC13, COPG1, PCK2, SEC31A, DNAJB2, PDCD4, CREB3L2, HDLBP, SLC7A1, APOD, SUCO, DHDDS, YPEL5, CLINT1, PJA2, SRPRB, LZTFL1, USO1, MAGED2, GLRX,
FKBP14, NDEL1, LGALS3, EPRS1, ARHGEF2, S100A12, MANF, MZB1, NUPR1, PLAUR, GABARAPL1, FOXO4, MIR22HG, DAP, MALT1, SLC35A2, ATF3, TNFRSF17, MT1F, OPTN, PROM1, TMEM243, AKR1A1, GSTP1, FOSL2,
CD55, FTH1, ITGB4, SEL1L3, GOLGA5, PDZK1IP1, RRP12, GORASP2, CXCL2, YIF1A, CYBA, SAT1, PRRC1, SERINC5, YIPF5, SLC7A5, STC2, PHGDH, MT1X, SLC30A5, CHAC1, WDTC1, ADAM12, NRBF2, GMPPA,
YIPF3, EDEM1, ICAM3, SEC61B, SLC1A4, ATF4, ARFGEF2, SLC30A1, RNMT, GOLGA8A, CARS1, TRIB3, TMED2, CKAP4, CMPK1, NPRL2, ITM2C, NAMPT, BASP1, MLEC, SERF2, KLHDC2, ARFIP2, TRIM29, PI3,
SARAF, SEC23A, FICD, LOX, CDK7, S100A11, PSAT1, AP3S1, SRGN, TCEAL2, SERINC3, TMEM214, SSR1, SSR4, TXNRD1, XPOT, NARS1, CDK5RAP3, TXNDC15, SERPINB4, MED8, HYOU1, EOLA1, CAPG, CCPG1,
AGR2, TFG, GCC2, ANXA5, PIM2, TSPYL2, GABARAPL2, WBP1L, FNDC3A, RRBP1, SDF2L1, PPP1R15A, MME, CEACAM6, LXN, TMC5, ALOX5AP, ATXN1, KCNK1, AQP3, SLC39A14, MT1M, ZSWIM8, BSDC1, MUC5B,
MKRN1, NECAP1, IFNGR1, MYDGF, GCNT3, OAT, SPCS3, RAP2A, SEC61A1, TMF1, SEL1L, TMEM208, LRRC59, DNAJC3, RGCC, SLC4A1, RAB2A, ANKRD11, RAB6A, HK2, SCD, ARCN1, MKNK2, NDRG1, TVP23B

Decreased expression (249):
CDC20, EFEMP1, PRKAR2B, DYNLL1, CCNA2, H2AX, HMGB2, SSBP2, FGL2, KIF18B, LMNB1, TYMS, STMN1, CENPF, LAPTM4B, NPY1R, ZWINT, HSPA1A, PRC1, TOP2A, TRIM14, GINS1, UBE2S, AXL, ASPM,
RACGAP1, MYBL1, KIF20A, CD320, CLU, DLGAP5, TPX2, C1QA, KIF14, GTSE1, CKS2, TMEM97, MRPL12, BIRC5, SERPINA1, PBK, PBX3, BEX3, MGP, CDK1, NAAA, PCLAF, TM4SF1, TSPAN4, BUB1,
COL4A1, MCM6, COL4A5, CAV1, TMEM164, DPYD, PLK1, PRSS23, CENPE, HPRT1, GALNT11, TSEN2, TACC3, MCM10, ADGRE5, RHOB, CEP55, SDC2, CDC7, ANP32A, ODC1, EHBP1, SKP2, CDKN3, ESPL1,
ADGRA3, ATAD2, HOXC6, UBE2C, IGFBP2, ADRB2, KRT19, KIF4A, CTNNAL1, ENPP2, RANBP1, DNAJA3, KLHL23, CXCL10, CTSC, RRM2, CCL19, TMEM106C, EZH2, NUSAP1, ENG, TTK, MCM5, RBMX, GINS2,
HSPB1, EPCAM, CTPS1, GAL, ARID4A, MTHFD1, PPT1, PSRC1, LBR, MELK, SUPT16H, KIF15, PMP22, AURKA, SLC5A6, LGALS13, DCK, RPIA, MCM4, CXCL9, RAD54B, TIMELESS, ATP1B1, MTCL1, COL4A6,
SMAD6, C1QB, NEIL3, MCM3, OIP5, DBF4, LMNB2, TMEM176B, AGTR1, POLR3K, DEK, HNRNPM, GCH1, FOXM1, TPM1, CENPU, PDGFRA, HSPA8, RFC3, HMGB3, NCAPD3, CEP68, KIF23, ASF1B, TMEM131L,
AURKB, FJX1, PSTPIP2, CDKN2C, TNFSF13B, MAD2L1, TNC, NEK2, CDCA3, KCNS3, GIMAP6, EMP2, ACOT7, QDPR, AKAP7, CSK, RFC5, H2AC25, ANPEP, SPC25, SYNCRIP, ALDH1A2, HMGN3, SMC4, FLRT3,
NFE2L3, MYO1B, H2BC9, TMPO, HACD3, JPT1, FANCI, SLC27A2, CD69, GBP1, EPB41L4B, BAZ1A, HMGB1, RAP1GDS1, TMEM109, KPNA2, EED, PAICS, XPO1, SMARCA4, DEPP1, BOP1, MS4A6A, MECOM, TMSB15A,
PDGFC, FAT4, CAVIN2, MTERF3, PRKDC, FERMT1, GSTM3, ECT2, F2R, GAPDH, TMEM14A, ANP32E, NUP205, HNRNPD, PRMT1, PXMP2, NME4, NR2F2, DNM1L, JPT2, CPB1, LEF1, PLS1, HSPD1, MYH10,
CCNB2, CNN3, STON1, SNRPA, SLC19A1, DUSP1, TIMM13, GADD45B, SNRPB, NSD2, TGFB1, NCAPH, EPHA4, PAFAH1B3, DNA2, BAG2, MCM7, SNX10, NDC80, NCAPG, IL13RA2, CAV2, APOC1, HEATR1

Link: https://ncbi.nlm.nih.gov/gene/1314
